Set: CPC017 MCF7 6H-clomid-10.0
Species: Homo sapiens
Database: Enrichr library LINCS L1000 Chem Pert
Set type: genes differentially expressed after treatment with a drug or compound
Resource: https://clue.io/

Up-regulated or higher (19):
- ACAA2 (acetyl-CoA acyltransferase 2)
- ADH5 (alcohol dehydrogenase 5 (class III), chi polypeptide)
- AMZ2 (archaelysin family metallopeptidase 2)
- ARID5B (AT-rich interaction domain 5B)
- BHLHE40 (basic helix-loop-helix family member e40)
- CBFA2T2 (CBFA2/RUNX1 partner transcriptional co-repressor 2)
- CLEC4A (C-type lectin domain family 4 member A)
- COL4A3 (collagen type IV alpha 3 chain)
- COPZ1 (coat protein complex I subunit zeta 1)
- DBP (D-box binding PAR bZIP transcription factor)
- DRD1 (dopamine receptor D1)
- DSG2 (desmoglein 2)
- LHX2 (LIM homeobox 2)
- LSM14A (LSM14A mRNA processing body assembly factor)
- NAXD (NAD(P)HX dehydratase)
- NOTCH1 (notch receptor 1)
- NRG1 (neuregulin 1)
- TAFAZZIN (tafazzin, phospholipid-lysophospholipid transacylase)
- TMEM230 (transmembrane protein 230)

Down-regulated or lower (17):
LPGAT1, USP14, ALX3, POP4, CDC42EP4, PPP2R5D, CHP2, EFCAB11, TACC2, ASGR2, CCNC, EPAS1, BAHD1, CHML, KCNJ12, DPF2, BRCA2
